Entrectinib_CHP-212
Homo sapiens, Harmonizome dataset Tahoe Therapeutics Tahoe 100M Perturbation Atlas

Entrectinib perturbation in CHP-212 cell line (Tahoe Therapeutics)

Set type: drug perturbation
Association: gene-drug perturbation associations by differential expression of gene following drug perturbation
Measurement: gene expression by RNA-seq

Increased expression (100):
IGF2, GAPDH, AKAP12, VIM, PTPRD, COL1A1, MAP1B, FTH1, GULP1, RPL35A, SCD, VCL, ZBTB20, H1-0, FTL, RPL34, SEPTIN9, TPT1, PDE3A, RPL32, KPNB1, MEF2A, LIMCH1, RPL17-C18orf32, RPS27A,
FN1, PTPRK, RPS6, SREBF2, EIF1, RPL19, PLCB1, ATRNL1, HSPA5, EIF4A1, NDRG1, PPIA, PHLDA1, EGR1, PLAT, LGR5, CSDE1, RPS3, ZMIZ1, SIK2, NME2, TOMM20, GOLGB1, SLC6A6, GLCCI1,
BICD1, RAD51B, ZSWIM6, RBMS3, ZFP36L1, CD46, RPS20, RAB7A, LSAMP, TNFRSF19, SRRM2, AKT3, RSL1D1, PSD3, RPL35, SLC6A4, RPS14, CRH, COL3A1, NUCKS1, PTMA, MON2, B3GALT1, RPL36, RPL13A,
ATP6V1G1, CALU, HSP90AB1, LGALS3BP, CADM2, PCBP3, EEF2, GPC5, GDF15, DLC1, RPL37, NCOR2, HSPD1, NACA, SOX9, RPL27, ZFP36, GNPDA1, ATP2B4, PFN1, TOB1, RBFOX2, TGFB1, RPL37A, GAB2

Decreased expression (100):
DDX1, TRIO, LUC7L3, NAMPT, HELZ, NALF1, LPIN1, ZC3H11A, ITPRID2, FAM13A, SMYD3, FNDC3B, DHX9, HSP90B1, SPAG9, ZMYM2, KMT2C, CDH10, THSD4, UBR5, AOPEP, SOS1, MBNL2, HNRNPA2B1, HNRNPU,
KMT2E, PTK2, PKM, NPEPPS, ADGRG6, NIPBL, RNF213, TBL1XR1, ZNF207, ITCH, SMURF2, XPO1, KDM4C, ANKRD28, PCBP2, PCDH9, HIVEP2, PCNX1, JMJD1C, STAT1, SUCO, MYH10, NPAS2, FNDC3A, DNMBP,
CNOT1, NEK7, AKAP13, FXR1, ITGB1, SPTBN1, PRPF40A, PSMD14, NF1, SEPTIN7, UBA2, DYRK1A, TLK2, WDFY3, PHF21A, DDX17, PDIA3, DST, ZFAND3, ENAH, CENPE, PEAK1, P4HA1, DSCAM, WAC,
ARIH1, BBX, NBAS, ANO6, PARP14, MBNL1, SRP54, GATAD2B, MAP3K2, PDS5B, DNAJC3, TENT4A, OGA, ZC3H15, GIGYF2, PARD3, ROCK1, PDE8A, ERC1, RIGI, SCAF11, MED13, NKTR, SCARB2, TRA2B
